SDM-25N
Homo sapiens, Enrichr library LINCS L1000 Chem Pert Consensus Sigs

Set type: genes differentially expressed after treatment with a drug or compound
Resource: https://maayanlab.cloud/sigcom-lincs/#/Download

Up-regulated or higher (247):
JUND, NQO1, BCAM, GSDME, IPO13, INPP5A, NKX3-1, RNF144A, MAST3, ABCC1, FAAH, PRRG1, CYP1B1, CEBPZ, CLCN7, CSGALNACT1, ASS1, EDRF1, CD44, IRF2, TMEM158, CTSK, RELB, CCDC86, KRT15,
SYNDIG1, CYP1A1, EPHB6, MYOC, C2CD2, BMP7, PSD3, COLEC12, CR2, PI3, PFKM, ABL1, UBE2L6, PRKD3, TMEM243, SREBF1, TCF7L1, E2F2, OPN3, HERPUD1, PRR7, SUPV3L1, TRAF4, TPCN1, GNAS,
TRAF3, CAMK1D, MGP, TMT1A, PARD3, AKR1C1, GRB7, DGKD, OLFM4, CAST, CRABP2, TSPYL5, PRKAR2B, OGDH, IL17RB, ZNF395, SPRY4, DNAJC6, FGF13, NDUFAF3, ASAP2, ZDHHC4, PDE10A, PCP4, EMP1,
CLASRP, EYA1, NOTCH3, FIS1, ATP6V1D, GABRE, ACSL1, MSLN, ROBO1, SCAMP4, ITM2C, TPSB2, ELOVL5, TMOD1, PTPRD, ISYNA1, HGSNAT, IGFBP2, MFSD12, PCNA, TACC2, FAM131A, TRIB2, HMG20B, EPN2,
BTBD1, RETREG1, DNAJA3, SPOCK1, TNC, ABCC5, GTPBP8, TRIP6, CPE, AKR1C2, UGDH, CLDN3, GPD1L, LEF1, HLA-A, GOLM1, CA11, SVIL, CD74, PASK, HLA-DQA1, JAG1, COG2, ATP2A2, GDF15,
IL6, IGFBP5, CNTNAP1, GMPR, COL6A1, KIF14, WNT5B, NPY, PRDX2, NCDN, SASH1, FOXG1, KYNU, TPSAB1, SOX13, SSBP2, DCK, SH3TC1, RPS4Y1, LRIG1, MAGEA3, EPHX1, LOXL2, IARS2, STK24,
CCP110, SHTN1, SPRY1, CD9, NT5E, SAT1, GEM, TBX3, PDE9A, CRYBG1, VSNL1, URB1, IFRD2, TFF1, LONP1, TGFBI, PLCB1, CHST2, ACSF2, PDE4A, SLC19A2, ABAT, TBL1X, LIMCH1, GUCY1A1,
ZFHX3, MEIS2, RPIA, G6PD, CCL2, UCKL1, HPCAL1, KLHL2, NAXD, GATA2, PMP22, SFRP1, WDTC1, CNPY3, DHCR24, SSBP3, NUAK1, FAM171A1, STX1A, ITPKB, GREM1, CSRP1, ADCY9, TMX4, RAB31,
RGS10, PEG10, PXDN, MUC4, KRT81, PDGFRL, AKAP1, COL6A2, COL9A2, TNFAIP8, ARHGAP26, PDE2A, NBL1, SOD2, ABCC4, NPAS2, SCD, PACSIN3, MREG, WWC3, ALOX5, SMCHD1, RTN1, GTPBP1, TIAM1,
KLK6, SERPINI1, CORO2B, NRGN, ARPP19, PPT1, DST, PRPF4, TKT, FN1, UBXN6, TNFSF4, SOBP, FUCA1, MMD, ADCY1, SLC29A3, PDE8A, ISL1, EREG, EFNB3, DIP2C

Down-regulated or lower (246):
ABCA6, ABCA8, ACKR1, ACLY, ACSL5, ACTC1, ADAM12, ADAM28, ADCY7, ADGRG2, ADH1B, ADH1C, AGR2, AGTR1, AK1, AK4, ALCAM, ALDH1A1, ALOX5AP, ANO1, ANXA1, ARL4A, ATF4, BAD, BCAP31,
BCAT1, BCHE, BTG1, C1QA, C1QB, C9, CALB1, CALCRL, CASP2, CASP7, CAV1, CAV2, CAVIN1, CAVIN2, CD36, CD59, CD93, CDC20, CDC42SE1, CDH2, CDK6, CEP57, CFH, CFHR2, CHAC1,
CHRDL1, CITED2, CLDN1, CLEC2B, CLU, CNOT4, COL14A1, COL4A2, COXFA4L2, CPB2, CRIP2, CRK, CRTAM, CRYAB, CST3, CTSC, CTSW, CTSZ, CXCL13, CYP24A1, CYP4B1, DCN, DIO2, DKK2, DKK3,
DMD, DPYSL3, DUSP1, DUSP5, EAPP, EDNRB, EGLN3, EGR1, EHF, EIF2S3, EIF5, EIF5A, ELF5, EPAS1, ETS1, EXPH5, F2R, F3, FABP4, FABP5, FBLN5, FCER1G, FCN1, FHOD3, FKBP14,
FLG, FLNA, FLRT3, FNDC3B, FST, GASK1B, GATA6, GATM, GBP1, GNLY, GPM6A, GREM2, GZMB, GZMH, HACD3, HAPLN1, HCLS1, HIPK3, HMOX1, HOPX, HPGD, HS3ST1, HSD11B1, HSPB8, ID4,
IFI27, IGF1, IGFBP6, IL36G, IRF1, ITGA6, ITM2A, JMJD6, JPT1, KLF10, KLF6, KRT19, LAMA2, LASP1, LGALS4, LHFPL6, LMO4, LPL, LYZ, MALL, MAPK13, MCL1, MED21, MS4A4A, MSX1,
MT1M, MYCN, MYL9, MYO1B, NFATC3, NHLH2, NID1, NKG7, NPR3, NRIP3, NUBPL, NXT2, OBSL1, OGT, OSMR, OXTR, P2RY14, PALMD, PCSK5, PCYOX1, PDIA3, PDLIM1, PDZK1, PERP, PGC,
PHACTR4, PIP, PITX2, PKP2, PLEK, PLSCR3, PODXL, PPBP, PRF1, PSAT1, PSMA1, PSMD10, PTH2R, PTHLH, PTPN13, PTPRZ1, PWP1, RAB11FIP1, RARRES2, RBM34, RBP1, RELN, RESF1, RGS13, RUNX1,
SCARB2, SCGB2A2, SELE, SERPINB1, SERPING1, SLC16A1, SLC22A3, SLC30A1, SLC39A8, SLC3A2, SLC7A11, SLCO1B3, SMARCE1, SOX17, SRC, SREK1IP1, SRSF5, SS18, STIP1, STK10, STOM, TAF9B, TAGLN, TAGLN2, TEK,
TENT5A, TFPI, TGFBR2, TMEM47, TNNC1, TOR4A, TOX3, TSPAN13, TSPAN31, TSPAN8, TXNL1, TYROBP, UGT2B4, VDAC1, VNN1, VWF, ZFAND5, ZFPM2, ZNF532, ZNF586, ZWILCH
